trichostatin A-2035
Homo sapiens, Harmonizome dataset CMAP Signatures of Differentially Expressed Genes for Small Molecules

Set type: small molecule perturbation
Association: gene-small molecule associations by differential expression of gene following small molecule perturbation
Measurement: gene expression by microarray

Increased expression (99):
CC2D1A, CEACAM7, FEZ1, INPP4B, WDR19, TUFT1, ARID4A, POGLUT2, AHCYL2, KHK, SCML1, CEP131, TBC1D22A, CREB3, CLEC2B, BMAL1, ZNRD2, SHARPIN, ACP6, ARNT, CPM, SSX2IP, DHRS1, DGCR11, ADAM8,
RHOC, LHFPL6, RECK, PDE6D, TRIM62, SULT1B1, CAST, ARHGEF3, BICRA, PLS1, PFN2, TES, NAB2, APAF1, CDKN2D, CYP2R1, CRMP1, ITM2C, NFAT5, MPZL1, BIN1, MINPP1, EPAS1, MARCKS, DYRK3,
ABI2, TSPAN13, DHDDS, ST3GAL5, ARHGEF12, F11R, PCNX2, STXBP1, CLDN11, ECI2, KIF5C, MLLT11, SLC2A6, LBP, CD59, ZNF45, ATP6V1A, FIG4, ANXA6, CDC42BPA, AMIGO2, ATP1B1, ARID5B, SFTPB, TCF7L2,
DST, ZSWIM8, DYNC2H1, RAP1GAP, DNASE1L1, DOCK4, MAN1A1, ASMTL, CWF19L1, CASP8, B4GALT1, RGL1, CAPRIN2, RECQL4, SUPT4H1, KRT32, SUGP1, BMP15, PTGS2, WIPI1, IFT56, CASP2, HIVEP3, TPD52L1

Decreased expression (100):
- ADCY7 (adenylate cyclase 7)
- ADI1 (acireductone dioxygenase 1)
- ALDOC (aldolase, fructose-bisphosphate C)
- ARAF (A-Raf proto-oncogene, serine/threonine kinase)
- AVEN (apoptosis and caspase activation inhibitor)
- BCL10 (BCL10 immune signaling adaptor)
- CARD9 (caspase recruitment domain family member 9)
- CBFA2T3 (CBFA2/RUNX1 partner transcriptional co-repressor 3)
- CCL2 (C-C motif chemokine ligand 2)
- CD14 (CD14 molecule)
- CDC73 (cell division cycle 73)
- CERS2 (ceramide synthase 2)
- CHMP3 (charged multivesicular body protein 3)
- CISH (cytokine inducible SH2 containing protein)
- CTCF (CCCTC-binding factor)
- CTPS1 (CTP synthase 1)
- DENND4B (DENN domain containing 4B)
- DFFB (DNA fragmentation factor subunit beta)
- DIP2A (DIP2 acetate--CoA ligase A)
- EEF1AKMT3 (EEF1A lysine methyltransferase 3)
- ERCC2 (ERCC excision repair 2, TFIIH core complex helicase subunit)
- EXOSC10 (exosome component 10)
- FAM216A (family with sequence similarity 216 member A)
- FBXW4 (F-box and WD repeat domain containing 4)
- FES (FES proto-oncogene, tyrosine kinase)
- FGR (FGR proto-oncogene, Src family tyrosine kinase)
- FMNL1 (formin like 1)
- GMEB1 (glucocorticoid modulatory element binding protein 1)
- GMIP (GEM interacting protein)
- GMPPB (GDP-mannose pyrophosphorylase B)
- GPR183 (G protein-coupled receptor 183)
- GRWD1 (glutamate rich WD repeat containing 1)
- GTPBP6 (GTP binding protein 6)
- HDAC4 (histone deacetylase 4)
- IFRD2 (interferon related developmental regulator 2)
- ITGAL (integrin subunit alpha L)
- KIF20B (kinesin family member 20B)
- KLHL21 (kelch like family member 21)
- KPTN (kaptin, actin binding protein)
- LANCL2 (LanC like glutathione S-transferase 2)
- MGMT (O-6-methylguanine-DNA methyltransferase)
- MORC3 (MORC family CW-type zinc finger 3)
- MPDU1 (mannose-P-dolichol utilization defect 1)
- MRPS34 (mitochondrial ribosomal protein S34)
- MTERF3 (mitochondrial transcription termination factor 3)
- MTR (5-methyltetrahydrofolate-homocysteine methyltransferase)
- MYBBP1A (MYB binding protein 1a)
- NEFH (neurofilament heavy chain)
- NFKBIA (NFKB inhibitor alpha)
- NGRN (neugrin, neurite outgrowth associated)
- NIP7 (nucleolar pre-rRNA processing protein NIP7)
- NIPSNAP2 (nipsnap homolog 2)
- NME6 (NME/NM23 nucleoside diphosphate kinase 6)
- NSMAF (neutral sphingomyelinase activation associated factor)
- NUDT15 (nudix hydrolase 15)
- NUP43 (nucleoporin 43)
- PCBD1 (pterin-4 alpha-carbinolamine dehydratase 1)
- PCNT (pericentrin)
- PCSK7 (proprotein convertase subtilisin/kexin type 7)
- PNRC1 (proline rich nuclear receptor coactivator 1)
- POGLUT1 (protein O-glucosyltransferase 1)
- POTEKP (POTE ankyrin domain family member K, pseudogene)
- PRMT3 (protein arginine methyltransferase 3)
- PRTN3 (proteinase 3)
- PSTPIP1 (proline-serine-threonine phosphatase interacting protein 1)
- PTPRCAP (protein tyrosine phosphatase receptor type C associated protein)
- PUS7 (pseudouridine synthase 7)
- RCC1L (RCC1 like)
- RNH1 (ribonuclease/angiogenin inhibitor 1)
- RPE (ribulose-5-phosphate-3-epimerase)
- RPIA (ribose 5-phosphate isomerase A)
- RPL23AP32 (ribosomal protein L23a pseudogene 32)
- RPS14P3 (ribosomal protein S14 pseudogene 3)
- RSF1 (remodeling and spacing factor 1)
- SACS (sacsin molecular chaperone)
- SDF4 (stromal cell derived factor 4)
- SEH1L (SEH1 like nucleoporin)
- SLC1A5 (solute carrier family 1 member 5)
- SLC25A13 (solute carrier family 25 member 13)
- SLC25A22 (solute carrier family 25 member 22)
- SLC25A38 (solute carrier family 25 member 38)
- SLC39A4 (solute carrier family 39 member 4)
- SLC8B1 (solute carrier family 8 member B1)
- SMARCB1 (SWI/SNF related BAF chromatin remodeling complex subunit B1)
- SMNDC1 (survival motor neuron domain containing 1)
- SNHG3 (small nucleolar RNA host gene 3)
- SNUPN (snurportin 1)
- SPIN1 (spindlin 1)
- SYNE3 (spectrin repeat containing nuclear envelope family member 3)
- TIMCC (TIM double twin CX3C motif chaperone)
- TIPIN (TIMELESS interacting protein)
- TRAPPC12 (trafficking protein particle complex subunit 12)
- TRMT2A (tRNA methyltransferase 2A)
- TSSC4 (tumor suppressing subtransferable candidate 4)
- UCK2 (uridine-cytidine kinase 2)
- UNKL (unk like zinc finger)
- XPOT (exportin for tRNA)
- YRDC (yrdC N6-threonylcarbamoyltransferase domain containing)
- YWHAH (tyrosine 3-monooxygenase/tryptophan 5-monooxygenase activation protein eta)
- ZCCHC10 (zinc finger CCHC-type containing 10)
